Entecavir (monohydrate)_NCI-H596
Homo sapiens, Harmonizome dataset Tahoe Therapeutics Tahoe 100M Perturbation Atlas

Entecavir (monohydrate) perturbation in NCI-H596 cell line (Tahoe Therapeutics)

Set type: drug perturbation
Association: gene-drug perturbation associations by differential expression of gene following drug perturbation
Measurement: gene expression by RNA-seq

Increased expression (100):
- GAPDH (glyceraldehyde-3-phosphate dehydrogenase)
- PGK1 (phosphoglycerate kinase 1)
- TMSB10 (thymosin beta 10)
- PLOD2 (procollagen-lysine,2-oxoglutarate 5-dioxygenase 2)
- SMYD3 (SET and MYND domain containing 3)
- FLNB (filamin B)
- MYOF (myoferlin)
- ROBO2 (roundabout guidance receptor 2)
- FTH1 (ferritin heavy chain 1)
- GPC6 (glypican 6)
- ASPH (aspartate beta-hydroxylase)
- HNRNPU (heterogeneous nuclear ribonucleoprotein U)
- RICTOR (RPTOR independent companion of MTOR complex 2)
- AHNAK (AHNAK nucleoprotein)
- RAB6A (RAB6A, member RAS oncogene family)
- SERPINE1 (serpin family E member 1)
- NDRG1 (N-myc downstream regulated 1)
- COPA (coat protein complex I subunit alpha)
- PRKG1 (protein kinase cGMP-dependent 1)
- CDC73 (cell division cycle 73)
- MEF2A (myocyte enhancer factor 2A)
- DENND1A (DENN domain containing 1A)
- ANKRD11 (ankyrin repeat domain 11)
- GOLGA4 (golgin A4)
- ZFAND3 (zinc finger AN1-type containing 3)
- NF1 (neurofibromin 1)
- NAMPT (nicotinamide phosphoribosyltransferase)
- TAS2R14 (taste 2 receptor member 14)
- KIF5B (kinesin family member 5B)
- BIRC6 (baculoviral IAP repeat containing 6)
- VCL (vinculin)
- SLC38A1 (solute carrier family 38 member 1)
- UBE2H (ubiquitin conjugating enzyme E2 H)
- LDHA (lactate dehydrogenase A)
- ERC1 (ELKS/RAB6-interacting/CAST family member 1)
- RAB1A (RAB1A, member RAS oncogene family)
- PNISR (PNN interacting serine and arginine rich protein)
- MATR3 (matrin 3)
- P4HA1 (prolyl 4-hydroxylase subunit alpha 1)
- ERO1A (endoplasmic reticulum oxidoreductase 1 alpha)
- MDM2 (MDM2 proto-oncogene)
- WAC (WW domain containing adaptor with coiled-coil)
- CTNNA1 (catenin alpha 1)
- P4HB (prolyl 4-hydroxylase subunit beta)
- EPB41L2 (erythrocyte membrane protein band 4.1 like 2)
- IMMP2L (inner mitochondrial membrane peptidase subunit 2)
- WDR45B (WD repeat domain 45B)
- TFG (trafficking from ER to golgi regulator)
- ARID4B (AT-rich interaction domain 4B)
- SCD (stearoyl-CoA desaturase)
- BRIP1 (BRCA1 interacting DNA helicase 1)
- ABL2 (ABL proto-oncogene 2, non-receptor tyrosine kinase)
- RUNX1 (RUNX family transcription factor 1)
- KMT2E (lysine methyltransferase 2E (inactive))
- NEK7 (NIMA related kinase 7)
- ZBTB20 (zinc finger and BTB domain containing 20)
- SMAD3 (SMAD family member 3)
- GBE1 (1,4-alpha-glucan branching enzyme 1)
- PRRC2C (proline rich coiled-coil 2C)
- PUM2 (pumilio RNA binding family member 2)
- CERS6 (ceramide synthase 6)
- BRAF (B-Raf proto-oncogene, serine/threonine kinase)
- ESYT2 (extended synaptotagmin 2)
- BNIP3L (BCL2 interacting protein 3 like)
- DOCK5 (dedicator of cytokinesis 5)
- FTL (ferritin light chain)
- WSB1 (WD repeat and SOCS box containing 1)
- COG5 (component of oligomeric golgi complex 5)
- PARD3 (par-3 family cell polarity regulator)
- ADAMTS6 (ADAM metallopeptidase with thrombospondin type 1 motif 6)
- NPM1 (nucleophosmin 1)
- HSPD1 (heat shock protein family D (Hsp60) member 1)
- ROBO1 (roundabout guidance receptor 1)
- GPRC5A (G protein-coupled receptor class C group 5 member A)
- DST (dystonin)
- TAX1BP1 (Tax1 binding protein 1)
- TTC17 (tetratricopeptide repeat domain 17)
- PPFIBP1 (PPFIB scaffold protein 1)
- PLEKHA5 (pleckstrin homology domain containing A5)
- OGA (O-GlcNAcase)
- MCL1 (MCL1 apoptosis regulator, BCL2 family member)
- RPL35A (ribosomal protein L35a)
- RPL23 (ribosomal protein L23)
- ANXA2 (annexin A2)
- MBNL1 (muscleblind like splicing regulator 1)
- CANX (calnexin)
- DOCK4 (dedicator of cytokinesis 4)
- ANKRD17 (ankyrin repeat domain 17)
- SETD5 (SET domain containing 5)
- SRGAP1 (SLIT-ROBO Rho GTPase activating protein 1)
- EXT1 (exostosin glycosyltransferase 1)
- CREB5 (cAMP responsive element binding protein 5)
- TBC1D22A (TBC1 domain family member 22A)
- AKAP9 (A-kinase anchoring protein 9)
- POTEF (POTE ankyrin domain family member F)
- DLG1 (discs large MAGUK scaffold protein 1)
- ENO1 (enolase 1)
- YWHAG (tyrosine 3-monooxygenase/tryptophan 5-monooxygenase activation protein gamma)
- LSAMP (limbic system associated membrane protein)
- RPLP2 (ribosomal protein lateral stalk subunit P2)

Decreased expression (100):
LAMA4 CD55 HSP90AB1 RPS6 HSP90B1 PDLIM5 SMC5 ELL2 PDE4D TPT1 RPS8 EIF1 HSPA5 JARID2 VIM PIBF1 PTMA ITGB1 HUWE1 RPS3 RSF1 MMAB PITPNC1 CTBP2 NKD1
MACF1 NIPBL GRB10 SLTM ASH1L FNIP1 GARS1 LMAN1 SEC31A GFPT1 ARIH1 HSP90AA1 AOPEP KDM6A PDE10A TOP1 MARCHF7 RPL15 JMJD1C CD2AP APP KTN1 CALU RPL19 RPL8
AGAP1 PHLDA1 GMDS RORA RIGI ERBIN VMP1 AKAP13 TXNRD1 RPL11 ARID2 SBF2 HNRNPD KDM2A PKM SPAG9 YWHAZ EIF4G3 HNRNPA2B1 MAP4 CDH13 ZMYM2 CUL4A SLC2A13 GPBP1
TENT5A IGFBP3 CLTC ARHGEF12 PTPRM PSD3 PDE8A PRELID2 PRKD3 PABPC1 MARK3 EGFR SEMA3A AFF4 RB1CC1 B2M RPL26 RTN4 PTBP3 ZC3HAV1 IGF2BP2 TLK1 FNDC3A RPS19 ANKHD1
